Gene set: Pitavastatin (Calcium)_A498
Species: Homo sapiens
Database: Harmonizome dataset Tahoe Therapeutics Tahoe 100M Perturbation Atlas
Description: Pitavastatin (Calcium) perturbation in A498 cell line (Tahoe Therapeutics)
Set type: drug perturbation
Association: gene-drug perturbation associations by differential expression of gene following drug perturbation
Measurement: gene expression by RNA-seq

Increased expression (100):
MYH9, NAMPT, SPTBN1, PLOD2, CREB5, KYNU, NRIP1, HSP90AB1, PCBP3, KLF6, SP3, GPAT3, PPP1R15A, KLF7, SMAD3, DSCAM, RIPK2, TSHZ2, LRRFIP1, APP, NFE2L2, GBE1, HNRNPA2B1, ABTB2, ASPH,
KCNK1, HSPA8, GDA, ANXA1, ARHGAP26, SLC4A4, PALM2AKAP2, AGFG1, PDE4D, LHFPL2, MTAP, RCN1, CFLAR, SOD2, KDM3A, YWHAQ, ARRDC3, ABCC4, VPS13B, PLEC, RPL3, ATXN1, GFPT2, USP12, PSD3,
ELF3, NRP2, CDK14, RFFL, DAPK1, EZR, RALB, SLFN5, IGF2R, KCNMA1, CLDN12, FNDC3B, ANKRD10, DENND2B, SEPTIN9, OSBPL3, ACSL4, CALM2, AHNAK, HMGB2, FGD6, TNIP1, GOLGA3, RPS15A, ETV6,
NCAM1, IQGAP3, ABTB3, TFPI, CPAP, SPTAN1, LIF, CYTH1, MYL6, TNS1, NPM1, PTGS2, RHOB, ERO1A, TOP2A, DOCK5, FAM20C, MACF1, BIRC3, ARL6IP1, CDC42BPA, KIF16B, OSGIN2, PARP4, ASPM

Decreased expression (100):
IGFBP3, FRMD4A, VIM, SPARC, GPC6, PABPC1, P4HB, GAPDH, FTL, ZCCHC7, NDRG1, SERPINE1, HSP90B1, B2M, POTEF, PFN1, RPS6, HLA-B, TMSB10, CTSD, TRAM1, RND3, MAP1B, MTDH, GLS2,
LITAF, GARS1, AKR1B1, DSTN, PTBP3, NOP58, TPM1, PRRC2C, TPM4, GDF15, PLK2, CALR, UBA6, HSPB1, MYADM, ACBD3, FTH1, RTN4, ACTG1, TAX1BP1, CALD1, PDIA3, UBC, UGCG, RAB1A,
ADAM9, ITGA3, IARS1, CALU, NUCKS1, RPL35A, TFPI2, MT2A, PHLDA1, ZFP36L1, PDIA6, FUS, RPL28, KPNB1, ADAM10, MRPS6, CHCHD2, WDR43, GOLGA4, VEGFA, SCD, ICAM1, EIF5B, SRPK2, RAB7A,
CMIP, RPS8, ATP13A3, NHERF1, HM13, CBX3, LMAN1, HSPD1, RHEB, RPL8, BNC2, IQGAP1, RPS13, HMGA1, NUFIP2, RAP1B, EIF1, LGALS3BP, ARL4C, DLG1, PTMA, TIMP2, CXXC1, SIPA1L3, ATP5F1B
